Organism: Mus musculus
Source: Enrichr library TF Perturbations Followed by Expression
Set type: genes differentially expressed after knockdown, knockout, mutation or overexpression of the named gene
Resource: http://www.ncbi.nlm.nih.gov/geo/

Up-regulated or higher (239):
Aadat, Abcb6, Abcg1, Actn3, Adam11, Adamts15, Adamts7, Adcy1, Ager, Agtr1a, Akr1b10, Aldh1a2, Aldh1a3, Amph, Ankrd9, Ap3b2, Apba2, Arhgdig, Arrb1, Asic1, Bend3, Bhlhe22, Bmp6, Bnipl, Brip1,
C1qtnf4, Cacna1c, Cacna1h, Cacnb3, Cacng4, Calml4, Camkv, Cbln1, Ccdc162, Cchcr1, Cd79b, Cd83, Cdx1, Cfap69, Chst8, Ckb, Clasrp, Cldn22, Cldn23, Clrn1, Clstn2, Cnmd, Col26a1, Col9a2, Cotl1,
Cpa5, Cpeb4, Cpm, Crlf1, Crlf2, Crocc, Crybg1, Crygs, Crym, Csf2ra, Dapk2, Dchs1, Ddx4, Dennd1a, Dennd4b, Depdc7, Dleu7, Dlx5, Dusp26, Dusp9, Ecel1, Emx2, Enc1, Eppin, Eps8l1,
Espn, Exoc3l4, Eya2, F3, Fam107a, Fam219b, Fes, Fgf18, Flot2, Frem1, Galnt12, Gdnf, Gdpd3, Gjb2, Gpld1, Gstt1, GULOP, Gypc, Hgfac, Hnmt, Hook1, Hs3st6, Hsd11b2, Hspa2, Ier3,
Insm1, Irx3, Isl1, Itgal, Jakmip3, Kcnj16, Kcnq3, Kcnt1, Sco1, Klf4, Krt36, Ldhb, Lhx1, Lrsam1, Ltbp1, Lypd3, Lypd6b, Mapk13, Megf6, Mettl15, Miat, Mlxipl, Mmachc, Mycl, Myh7,
Nck2, Nckap5, Neurod1, Ngrn, Nherf4, Nlrx1, Nr2f1, Ntmt2, Oc90, Otx1, Otx2, Ovol1, Oxct1, Padi2, Pcdh1, Pcdh17, Pdlim4, Phlda3, Pik3r5, Plekha4, Plppr3, Pltp, Porcn, Pou3f3, Pou4f1,
Ppp1r14a, Ppp1r17, Ppp1r27, Pgf, Rab42, Rasal1, Rasef, Rasl10a, Rccd1, Rec8, Rerg, Ripply3, Rlbp1, Rnf182, Rpap2, Rufy1, S100a13, Samd14, Scg5, Scn5a, Sec14l4, Sema3d, Sema3g, Septin5, Serping1,
Sertad4, Sfrp2, Sh2d5, Shd, Shisa2, Skil, Slc12a5, Slc18b1, Slc27a2, Slc29a4, Slc2a10, Slc2a2, Slc30a2, Slc6a7, Smarcd3, Snord89, Sorcs2, Sowaha, Spire2, St8sia3, St8sia6, Stac2, Synpo, Syt16, Tacstd2,
Tek, Tekt2, Thumpd3, Tifa, Timp1, Tmc5, Tmem139, Tmem151b, Tmem176a, Tmem176b, Tmem230, Tmem35a, Tmem40, Tmem53, Tmem74b, Tmem87a, Tmem98, Tnni3, Trappc10, Trib3, Trim66, Tslp, Tspoap1, TSPY26P, Ttc39c,
Tti2, Tubb3, Tubb4a, Tuft1, Uggt2, Ush1c, Vav3, Vps37d, Vwa1, Was, Wdtc1, Zcchc12, Zgrf1, Zmynd12

Down-regulated or lower (212):
Loricrin, Abca9, Abhd1, Acyp2, Adgra2, Adora2b, Adss1, Afg2b, Alg13, Amd1, Ankrd50, Ankrd61, Anxa3, Anxa5, Apcdd1, Aplnr, Asah1, Atg10, Atp10a, Atp6ap2, Bambi, Bcat2, Bmp4, Bpgm, C1qtnf12,
Ccn2, Ccne2, Ccnj, Cda, Cdh11, Ceacam1, Chac2, Chdh, Chl1, Chmp2b, Cldn10, Cldn8, Clec1b, Clhc1, Cmtm5, Cnn2, Cnr1, Cntnap4, Cog6, Col11a1, Cpa6, Cpne8, Cyb5r1, Dcaf10, Ddias,
Dkk1, Dkk2, Dlx1, Dlx2, Dmkn, Drgx, Dsc2, Eea1, Elavl2, Emilin2, Enpp1, Erg, Fabp7, Filip1l, Fkbp9, Flrt3, Fosl2, Frg1, Fst, Gabrb3, Galk2, Gan, Gap43, Gas2l3, Gbx2,
Gcnt1, Gja4, Gjb5, Gnptab, Gpx2, Gsc, Gtf2h5, GUCY2EP, Hacd1, Hacd2, Hao1, Hapln1, Hsd17b1, Htra1, Idi2, Ifitm3, Il3ra, Irf6, Irgc, Irs2, Irs4, Isoc1, Itgbl1, Itpa, Itprid2,
Kctd12, Kdelr3, Kif11, Klhl42, Klhl8, Kpna4, Krt23, Lbr, Ldhc, Lgr5, Lin28a, Lmo4, Lnx1, Lum, Macc1, Mamdc2, Maob, Max, Mgll, Mid1ip1, Moxd1, Msx1, Muc15, Myd88, Myl1,
Myot, Myzap, Negr1, Neurog3, Nipal4, Nosip, Npy, NR1I4, Nr3c2, Nr6a1, Nrp2, Nxpe4, Olig1, P2rx5, Pax8, Pcolce2, Pf4, Pla2g4b, Plac8, Plagl1, Pmaip1, Pof1b, Polr3g, Ppip5k1, Ppip5k2,
Prdm1, Prps2, Prr5l, Pth1r, Pthlh, Ptn, Pus7, Rab29, Rab33b, Rasa3, Rbbp9, Rgs2, Rhoj, Rpa3, Sgk1, Slc2a3, Slc30a4, Slc35d3, Nat2, Slc7a3, Slitrk6, Smpx, Snca, Snhg3, Snx7,
Sox2, SOX2-OT, Sp8, Spink2, Srgap1, St3gal5, Stbd1, Stx18, Svip, Sytl2, Taf1b, Taf5, Tagln, Tent5a, Tex29, Tigd2, Tirap, Tlr2, Tmem141, Tmem185b, Tmem278, Tnip2, Lcp1, Tppp, Trim13,
Tspan12, Twist1, Txndc16, Ubxn8, Vegfc, Vmp1, Vps35, Xpnpep3, Zfp69, Zic1, Zswim1, Zswim7

Gene list: DLX5 DEFICIENCY MOUSE GSE22381 CREEDSID GENE 382
Study: GSE22381
